Gene set: nomegestrol-6525
Species: Homo sapiens
Database: Harmonizome dataset CMAP Signatures of Differentially Expressed Genes for Small Molecules
Set type: small molecule perturbation
Association: gene-small molecule associations by differential expression of gene following small molecule perturbation
Measurement: gene expression by microarray

Increased expression (99):
ACACB AGBL2 AJAP1 ALDOAP2 ALOX5 ARHGDIG ARHGEF38 ARHGEF4 ATN1 ATP6V0A2 C19orf73 CACNA2D1 CAV2 CEACAM3 CELA2A CLCN6 CLEC4M CLIC2 COL1A1 COL6A1 CTDP1 CYP2D6 DCX DENND3 DGCR5
DOK4 EDDM3B EFNA3 EPHA1 FADS2 FGF2 FLRT2 FPR1 GBP1 GREB1 GSTCD GSTT4 GTPBP10 GYPB HIF3A HP HP1BP3 HYMAI KCNAB2 KCNIP1 KCNJ15 KCTD17 KIF25 KLHL22 KRIT1
L3MBTL1 LAMA4 LMF2 LOC100131532 MAFF MAN2A2 MAP2K5 MAPK13 MED25 MS4A1 MST1 MTMR8 MTRF1L MVD MYBPC3 NBR2 NPAS3 NSD2 NT5E OBSL1 ODAD2 OVGP1 PARD3 PDE4C PLA2G6
PPP1R2C PPP2R5B PPP5C PSMB1 PTPN11 RBP4 RELN RPL18 SGCD SIX1 SLC44A1 SLC9A5 SRC STS TEF TIMM17A TOP3A WDR59 ZBTB48 ZDHHC8BP ZFP64 ZNF277 ZNF506 ZNF79

Decreased expression (99):
ACYP2, ADGRG2, AIDA, ARHGAP24, ARHGEF16, ATP10D, ATP8B2, B3GNT2, BAHCC1, BPGM, BRIP1, CD82, CFAP44, CHST8, COX6A2, CYP2R1, DAPK3, DBR1, DCAF17, DDIT3, DEAF1, ECI2, ELP3, EMID1, ERCC6,
ERN2, F3, FBRS, FBXO22, FBXO31, FMO4, GALK1, GCHFR, GCNT1, GNG4, H4C6, IKZF5, INSIG2, ITGA10, KCNS1, KLHL25, KLHL28, LINC03124, LMTK1, LOC729164, LSM14B, MAGOH2P, MAP3K2, MBTPS2, MGC12488,
MTERF4, NKX3-2, NMU, NR1H3, NUS1P3, OSGEPL1, PDE6B, PDGFD, PECR, PEX26, PODXL2, PPIP5K1, PRODH, PTPN14, RANBP17, RANGRF, RHBG, RNF146, S100A9, SAYSD1, SCYL2, SGPP1, SH2B3, SH2D4A, SLC12A9,
SLC25A21, SLC38A12, SMPD2, SPINK5, STK16, STON1, SYNC, TAF13, TBX19, TCHH, TCTN1, TCTN2, TDRD1, TDRD7, TM6SF1, TRAIP, USP5, VAV1, VCPIP1, VGF, ZNF492, ZNF573, ZNF862, ZSCAN31
